Organism: Homo sapiens
Source: DSigDB
Evidence: expression signature from Connectivity Map microarrays

Down in HL60 cells (9):
TCP1, RPL38, LINC00273, RPS10, SNORA29, SNRPE, RPS11, RPL37A, RPL27A

Up in HL60 cells (1):
- GJA1 (gap junction protein alpha 1)

Down in PC3 cells (261):
AAMDC, ABRAXAS2, AGA, AGFG2, AMACR, ANKRD12, ANOS1, APOOL, APP, ARIH1, ARRB1, ATAD2B, ATG5, ATP2C1, ATP6V0A2, ATXN1, ATXN7L3B, AVL9, BEX1, BICD2, BLVRA, BTN2A2, C10orf88, C1QTNF3, C1QTNF3-AMACR,
CCNE2, CDC42EP3, CDC5L, CDK9, CENPN, CEP350, CEP68, CEP76, CINP, CNOT8, COPS8, CPD, CTH, CTSB, CTSV, CWC25, CXADR, CYB5B, DBT, DCTN5, DENND3, DHX9, DNAJC12, DNAJC6, DPY19L2P2,
DPYSL3, DRC9, DSE, EFNA5, EIF5B, ELOVL6, ENDOD1, ENO1, ENPP4, ENTPD7, EOGT, EPS15L1, ERCC8, ERLIN2, ETNK1, EXOC2, FANCF, FNIP1, FOXJ2, FOXN3, GGA2, GJA9-MYCBP, GJC1, GLE1, GNS,
GOSR2, GRSF1, GSAP, H3C10, H4C1, H4C11, H4C12, H4C13, H4C14, H4C15, H4C16, H4C2, H4C3, H4C4, H4C5, H4C6, H4C8, H4C9, HAUS5, HMGCR, HPGD, IL11RA, IL33R, IPO9, ITPR2,
KDELR3, KDM5B, KDM7A, KPNA1, LAMP3, LARP4B, LIMK2, LIN7C, LMAN1, LRP12, LYPLA2, MAN1B1, MAPK14, MARCHF3, MARF1, MAT2A, MED6, MEF2A, MEIS2, MET, MEX3D, MID2, MLLT10, MMP1, MOXD1,
MRPS12, MRPS18A, MRS2, MTAP, MTCL2, MTMR9, MTO1, MYCBP, NCBP3, NEBL, NFIB, NFYB, NIPBL, NMT2, NR1D2, NR3C2, NUCKS1, NUP98, NXPE3, NXT2, PABPN1, PCIF1, PDCL, PDE1C, PEX12,
PEX13, PGK1, PICALM, PIGL, PIN4, PLEKHA5, PLEKHJ1, POLR1HASP, PPFIBP1, PPP3R1, PRKX, PRKY, PRP4K, PRRG1, PSAT1, PSMD11, PSME4, PTER, QKI, RAB40B, RABGAP1, RABGAP1L, RABGGTB, RABL6, RANBP2,
RAPGEF6, RBM48, RC3H2, RGL1, RNASEH2B, RNF38, RNGTT, RSF1, RSL1D1, RSRP1, SATB2, SAXO6, SCAMP1, SCAPER, SCRN3, SEC23IP, SEL1L, SF1, SGPP1, SIDT2, SKAP2, SLC23A2, SLC25A11, SLC25A14, SLC25A37,
SLC37A4, SLC39A6, SLC4A7, SMAD2, SMARCA2, SNORD45A, SNORD45B, SNORD45C, SNX24, SOCS5, SORT1, SP140L, SPEN, SPOUT1, SPRING1, SRD5A1, SSX2IP, STX2, SYNE2, TAF9B, TBC1D13, TFAM, TFG, TFPI, TGOLN2,
TMCO6, TMEM208, TMSB15A, TMSB15B, TNFRSF11A, TOGARAM1, TRA2A, TRAFD1, TRIM66, TRMO, TRMT2B, TSFM, TSPYL2, TWF1, UBE2B, UBE2I, UBE2J1, VCAN, VDAC3, WDR76, WRN, XK, YTHDC2, ZBTB10, ZBTB5,
ZKSCAN4, ZNF107, ZNF112, ZNF134, ZNF180, ZNF200, ZNF226, ZNF236, ZNF264, ZNF696, ZNF804A

Up in PC3 cells (335):
DNAJB5, GASK1B, TTC12, MLLT10P1, CLIC1P1, KMT2D, RABEP1, PRDM2, IL6R, ZNF257, CASS4, ADAM22, CCL2, ST14, MUSK, DSPP, CNOT3, CCN5, CYP39A1, CLCA4, HMGB1P17, YWHAE, PTGER3, IL3, TACR1,
GRAP2, TLN1, ZNF549, AFF1, PLA2G5, COMP, MYBPC1, LPAL2, EPB41L1, HES2, UTP14A, ZPR1P1, SIX3, OLIG2, ARHGDIA, KCNB2, GP2, LHPP, TIMM17A, CXCL14, TSPY4, AZGP1P1, MYH8, STK3, ALDOB,
CPN2, TRDV3, RARB, ABCB4, DUX3, TRIM29, PMS2P4, NME8, DAPK1, CACNA1G, MDM2, ABAT, LOC100996724, DUX1, ALPP, FGFR2, ABCC8, GUCA2A, TSPY8, SPRR1A, PLCE1, KYNU, MAPRE3, MYO7A, HCK,
IL16, TSPY3, CABP1, HCG9, S100A8, PHF2, SAGE1, VDAC1, CCDC40, MUC5B, MEOX2, CASP1, NRXN2, TSPY10, HOXA6, LOC100996761, LIN7A, ATF5, NMUR1, SEMA6A, NRAP, BMP7, WASL, PRB3, SPATA31A7,
LZTS1, DOCK2, SKIL, ARMCX1, SLC9A3, NRP2, DDC, ENPEP, CYP2A7P1, FCAR, S100A7, HOXD10, LEP, BRAP, FRS2, SPATA31A1, SLC11A1, RPL23AP22, NF2, TNP1, NCR1, FGF8, CX3CR1, AFDN, CAVIN3,
IL1RN, HGFAC, H1-5, ST8SIA3, SEPTIN5, PDE4DIP, CTNNA1P1, SPI1, MUC5AC, SIGLEC8, MAB21L2, DLGAP1, OTOF, CD6, MAPK11, PBX2, PTPRB, MYO7B, IGFBP5, KCNJ13, HAB1, RBPMS, CCL5, LILRB2, DNAH6,
CDHR5, ITGAL, SEPT5-GP1BB, BMP8A, CEACAM21, BCL2L1, OAS1, JCHAIN, MYL10, TMF1, SLAMF7, TF, TNP2, ZC3H7B, NCAM1, CCKAR, HPR, APOB, ABCB1, PDE4A, PRB4, CYSLTR1, RAPSN, TSPY1, HOXB8,
SMOX, GABRA3, PPP1R3A, ZBTB17, ALDOAP2, MYH4, MS4A4A, KCNQ1OT1, CELSR1, CORT, TRAV13-1, CHI3L1, SEZ6L, BRINP1, TRO, PPDPF, KIF1A, LOC57399, IL5, ABCB11, GP1BB, DUX5, PDE3B, PRB1, BEST1,
PBRM1, ATXN3L, ANGPTL8, SLC4A7, AZGP1, CALY, MRPS11P1, GNRH1, CYP4F3, TRPC7, AGBL3, ZBTB7A, B3GALT2, ADCY8, ARHGAP28, ADRB1, MIR622, LRTM1, LOC653513, LILRB4, CYP4A22, PLCB1, FAM149A, MAGI2, SMR3B,
IMPG1, DNAJC6, ADAMTS8, TFAP2A, FYB1, PCP4, SPANXB1, SPATA1, SLC13A4, IKZF1, GRM8, LOC100505498, NECTIN1, LYZ, TIGD6, MTMR3, PDE6C, MAP1A, CALR, SP100, CXCR2, RASA3, PDE7B, ZNF749, POU3F3,
CWH43, DMP1, SCN7A, IFIH1, PKD2L2, GRID2, POLH, MFAP5, SPRR2B, SPATA31A6, GABBR2, MNDA, SPANXC, NHERF2, ITGB3, HOXB3, ADAMTS2, CYP4F2, SLC15A2, GLULP4, TLX2, IFT74, AFF3, SNED1, CD300A,
KRT8P17, SMARCE1P2, SPATA31A5, LILRB5, FLT3LG, PADI4, NRG1, MYH6, BTF3P11, ABO, DNAJB12, SSX1, RNASE1, SNAPC5, TEF, FRMD4B, TJP3, BRDT, PDX1, FKBP5, ZNF460, APOH, MSMB, OMD, LENEP,
ZNF407, ZNF440, CYP2U1, KCND3, STMN3, KRTAP1-1, SPATA31A3, LYVE1, TSSK2, ARHGEF10, PAX8, ZYX, ABCC6, F7, MRE11, SYT5, APBB1IP, CSHL1, NAG18, NEUROG2, TNNT2, LY9, TTLL1, IFNA1, SPAG8,
ZNF81, SPANXD, MMP16, DKKL1, DNAI2, PVALB, EPHA3, HTR7P1, FABP7, PAX3

Compound: cyclopenthiazide
